CPC013 SKB 24H-BRD-A57107094-10.0
Homo sapiens, Enrichr library LINCS L1000 Chem Pert

Set type: genes differentially expressed after treatment with a drug or compound
Resource: https://clue.io/

Up-regulated or higher (58):
AAK1, ABHD2, ACTL7A, ADAMTS5, ADAMTS7, ADAMTS8, ADH5, AP1M2, ARID5B, ASGR1, ASGR2, B3GALT1, BABAM2, BGN, BRAP, BRCA2, CA14, CD86, CD8A, CNPPD1, CNTFR, CRTAP, DDX23, EPB41L1, EPN2,
FBLN2, FEV, GAA, GABRP, GPATCH8, GUCY1B1, HRC, ITGB3, LAPTM4B, LDHC, LOC100134713, MAOA, MTF2, NPAS2, NR2F6, NXT1, PAPPA2, PEX5, PMPCA, PNLIPRP2, PRRC2C, PTK2B, RALGDS, RARB, SEMA3B,
SGF29, SLC13A4, SNHG20, ST3GAL6, TBC1D31, VIPAS39, ZNF79, ZNF91

Down-regulated or lower (72):
- ABHD6 (abhydrolase domain containing 6, acylglycerol lipase)
- ABI2 (abl interactor 2)
- ACOX3 (acyl-CoA oxidase 3, pristanoyl)
- ADAM17 (ADAM metallopeptidase domain 17)
- ADAM5 (ADAM metallopeptidase domain 5 (pseudogene))
- ADAR (adenosine deaminase RNA specific)
- ADM (adrenomedullin)
- AHR (aryl hydrocarbon receptor)
- ALDH7A1 (aldehyde dehydrogenase 7 family member A1)
- ANKRD12 (ankyrin repeat domain 12)
- APBB2 (amyloid beta precursor protein binding family B member 2)
- ATP2B1 (ATPase plasma membrane Ca2+ transporting 1)
- ATP2B3 (ATPase plasma membrane Ca2+ transporting 3)
- ATP6V0A1 (ATPase H+ transporting V0 subunit a1)
- ATP9A (ATPase phospholipid transporting 9A)
- ATXN10 (ataxin 10)
- AURKAIP1 (aurora kinase A interacting protein 1)
- BCL6 (BCL6 transcription repressor)
- BCLAF1 (BCL2 associated transcription factor 1)
- CACNB1 (calcium voltage-gated channel auxiliary subunit beta 1)
- CDC40 (cell division cycle 40)
- CDK17 (cyclin dependent kinase 17)
- COPS7B (COP9 signalosome subunit 7B)
- COPS8 (COP9 signalosome subunit 8)
- COPZ1 (coat protein complex I subunit zeta 1)
- DDX28 (DEAD-box helicase 28)
- DTNA (dystrobrevin alpha)
- FERMT2 (FERM domain containing kindlin 2)
- GFAP (glial fibrillary acidic protein)
- GTSE1 (G2 and S-phase expressed 1)
- GYS1 (glycogen synthase 1)
- H2BC8 (H2B clustered histone 8)
- HAVCR1 (hepatitis A virus cellular receptor 1)
- HMGCR (3-hydroxy-3-methylglutaryl-CoA reductase)
- HMOX1 (heme oxygenase 1)
- HTT (huntingtin)
- IL6ST (interleukin 6 cytokine family signal transducer)
- IMPDH1 (inosine monophosphate dehydrogenase 1)
- IQGAP1 (IQ motif containing GTPase activating protein 1)
- ITCH (itchy E3 ubiquitin protein ligase)
- KAT8 (lysine acetyltransferase 8)
- KBTBD2 (kelch repeat and BTB domain containing 2)
- KCNJ5 (potassium inwardly rectifying channel subfamily J member 5)
- KRT31 (keratin 31)
- LAMA2 (laminin subunit alpha 2)
- LAMB4 (laminin subunit beta 4)
- LHCGR (luteinizing hormone/choriogonadotropin receptor)
- MAP2K7 (mitogen-activated protein kinase kinase 7)
- MTCL1 (microtubule crosslinking factor 1)
- NPAS2 (neuronal PAS domain protein 2)
- NPRL3 (NPR3 like, GATOR1 complex subunit)
- NRIP3 (nuclear receptor interacting protein 3)
- OPLAH (5-oxoprolinase, ATP-hydrolysing)
- OPRD1 (opioid receptor delta 1)
- PCMT1 (protein-L-isoaspartate (D-aspartate) O-methyltransferase)
- PHKA1 (phosphorylase kinase regulatory subunit alpha 1)
- PIGF (phosphatidylinositol glycan anchor biosynthesis class F)
- POU4F3 (POU class 4 homeobox 3)
- PPP1R7 (protein phosphatase 1 regulatory subunit 7)
- PREPL (prolyl endopeptidase like)
- PTPN21 (protein tyrosine phosphatase non-receptor type 21)
- PTPRF (protein tyrosine phosphatase receptor type F)
- RRP12 (ribosomal RNA processing 12 homolog)
- SYNRG (synergin gamma)
- TAX1BP1 (Tax1 binding protein 1)
- TIMM17B (translocase of inner mitochondrial membrane 17B)
- TMEM106C (transmembrane protein 106C)
- WDR83OS (WD repeat domain 83 opposite strand)
- ZNF329 (zinc finger protein 329)
- ZNF443 (zinc finger protein 443)
- ZNF821 (zinc finger protein 821)
- ZNF83 (zinc finger protein 83)
